Organism: Homo sapiens
Source: Harmonizome dataset LINCS L1000 CMAP CRISPR Knockout Consensus Signatures
Set type: gene perturbation
Association: gene-gene associations by differential expression of gene A following perturbation of gene B
Measurement: gene expression by L1000 assay

Increased expression (250):
TLR4, MEF2C, TXNDC9, H1-2, H2AC6, CXCL14, RGS4, NPY1R, BBOX1, BID, CDCA4, MSMO1, E2F2, NNMT, TFPI, H2BC5, KCNJ16, TNNT1, LY86, POSTN, TM4SF1, GLIPR1, OXTR, WT1, EGR3,
AHNAK2, NVL, IGFBP4, HSPA8, DEGS1, ESD, LY96, CDH6, THBS1, PITX3, CLDN3, DAXX, GREB1, TSC22D1, RGS2, HTATIP2, GNAS, ALDH8A1, ADI1, ATP5F1E, SATB2, SUCLG2, MSLN, LIPT1, SNHG32,
RNASE6, IMPDH2, H2BC12, EFNB2, SKIC8, ALCAM, TFPI2, LRRC17, PDZK1IP1, SCGB2A2, H2BC9, FOSB, NDUFA3, GTF3A, BAMBI, DMAC2L, ECI2, CRABP1, CHPT1, PODXL, UGT2B17, HMGB3, OXA1L, LYPD1, COXFA4,
MARCKSL1, TSPAN12, BPHL, LXN, PLEKHF2, ZNF185, SLCO4C1, DEFB1, PDLIM5, SRGN, SLC1A1, CCN2, PAEP, TMEM14B, CPVL, LDOC1, HPCAL1, TFAP2C, SLC25A15, NETO2, GPRC5A, RB1, SMARCD3, LIF, SURF1,
NDUFB1, ODC1, TIMM8B, FBXO11, EIF1AY, CSGALNACT1, ESR1, CAPG, SCGB1D2, YTHDF1, SLC3A1, EPHB2, AQP3, KLF4, CHMP2A, CA12, TCL1A, CSF2RA, AREG, ATP5F1C, SNRPG, DIRAS3, NT5C3A, ANTXR1, HSBP1,
RBM47, IGFBP1, PTP4A1, ZNF217, SLC38A4, AQP4, CCNF, NUSAP1, MRPS31, TSNAX, PDZK1, SLC22A4, RPS5, LRRC19, CST6, CYRIA, COX5B, FOLR1, COL8A1, BANK1, UQCRB, NOL3, CD1D, IMPA2, PLAT,
FECH, XK, MSRB2, LEFTY1, GSPT2, CLDN8, CCDC6, MAFB, SUMO3, TDRD3, CDH2, ZNF586, PLK1, MAT2B, WASHC4, LSM1, PLGRKT, DALRD3, G6PC1, HACD1, NOX1, ATP5MJ, NPR3, HCFC1R1, MED7,
COQ2, KCNE4, PIEZO1, ZSCAN31, PRKAR1B, BARD1, AFF1, PPT1, NSL1, NRGN, CNIH1, CD86, SRI, COL10A1, ITGA3, CYBRD1, NR4A2, VIM, TEX30, GMFB, ENPEP, ATRAID, POLR2I, ERLIN2, NPC2,
IER5, SLC2A4RG, LRRC2, CLEC7A, NECAB3, SLC26A3, MCTS1, CETN2, SCEL, H1-3, CLEC2B, MIS18BP1, MAP3K7CL, SRR, KCTD12, ACAT2, TMEM185B, ABCC4, SEMA5A, TNFSF11, ABHD11, TOMM20, VPREB1, GSTO1, GLRX5,
RUBCNL, RNASET2, SMPD1, TIMM9, IGBP1, TFPT, ERMAP, KLK7, MOAP1, H2AC25, ZNF329, COX15, DDX6, PABPC4, COX6B1, TCTA, SALL1, CCL23, PFDN4, KCNMA1, RWDD2B, CHMP4A, ICAM4, PPDPF, SEC11A

Decreased expression (250):
ALDH1A1, SRC, MTUS1, GPX2, MMP2, AKR1C2, SPINK1, LTF, MMP7, LEF1, H1-0, NEAT1, SNAP25, GPM6B, NFATC3, CSRP3, GZMB, TGFBR3, CES1, COQ8A, CXCL5, PMM2, AKR1C1, NXN, SFRP1,
AZGP1, LYZ, CA2, APOD, CTSZ, CILP, MX1, DPT, ABLIM1, INA, CIAO3, FBLN1, MARCHF3, COL15A1, PRF1, SERINC5, MYO5C, MFAP4, FNDC3B, LIMA1, CCDC86, CAV1, LYN, ATP2A3, TFF2,
MFAP2, CADM1, TOX3, ACSL1, AGR2, LGALS13, AKR1C3, TP63, CACNA1A, FGFR1, ITGA6, MYRF, S100A8, DMBT1, PCP4, GPC3, GNLY, PCSK5, SDC2, BEX1, HYOU1, NRCAM, CHP1, HPGD, SCGN,
HSPG2, PNISR, NCAM1, ELN, ADGRL2, NDRG1, PAX6, PHACTR2, IFI44L, GAREM1, MEIS2, ADIPOR2, SFRP4, GLUL, SORBS1, HOXC6, ASPN, OAT, G0S2, HNRNPM, STEAP1, A2M, TM4SF4, PTGS2, AKAP8,
CHRDL1, GSTA4, CSF2RB, LITAF, PTPRZ1, ENPP2, SPRED2, PLCB1, ITGB4, LTBP2, PRPF8, HNRNPA0, ALDH3A1, CIDEC, CARD10, GSN, PIAS1, NIBAN1, LYST, PLA2G2A, FEZ1, MGP, GSTA1, ABCC1, GCLC,
LCP1, REG1A, LCK, CDO1, VPS37B, CEACAM6, SRSF5, CST3, GLA, CLDN5, NIT1, THBS4, PAFAH1B1, AEBP1, ACTN1, CFB, ARHGAP32, STK10, SLC9A1, ALAS1, LGALS3BP, TLCD3A, MLXIP, PXDN, CPD,
LPP, FGFBP1, MSX1, TMEM51, MAN2A1, RGCC, GCNT3, GDPD3, SETBP1, DACT1, TESC, PIM1, NPM3, RTN2, SERPINF1, PBXIP1, CHI3L1, CXCL10, AKR1B10, ROBO1, CLEC11A, DNM3, CSNK1E, BTG1, SRRM2,
NKG7, ETS1, CUX1, PSCA, GZMH, DHRS2, GSDMB, MSL2, CTSE, RCAN2, RNH1, F3, LGR5, RTN1, PMP22, MT1M, WDTC1, BMAL2, SLC12A2, TCN1, MLF2, IL2RB, STAT3, CD164, AKAP12,
NCOA2, CHST12, MARS1, PHLDA1, JAM3, ID1, FOXO3, ABHD17A, SLCO4A1, CFD, PLCXD1, SNX7, ACKR3, SASH1, CD8B, ACD, PGGHG, OFD1, APOH, DGCR8, SMTN, KAZN, ZC3H11A, MFNG, IL1R1,
BAX, S100B, XYLT1, TIMP3, CNN3, APOB, MYLK, AP3D1, MAPRE2, LTBP4, C2CD5, CXCL8, PLS3, MARK1, CCP110, REXO2, LCN2, PLLP, CLIP2, DHDDS, UTRN, PSD3, SLC6A14, SPRY1, SUSD6

Set: CCNT1
cyclin T1. This gene encodes a member of the highly conserved cyclin C subfamily. The encoded protein tightly associates with cyclin-dependent kinase 9, and is a major subunit of positive transcription elongation factor b (p-TEFb). In humans, there are multiple forms of positive transcription elongation factor b, which may include one of several different cyclins along with cyclin-dependent kinase 9. The complex containing the encoded cyclin and cyclin-dependent kinase 9 acts as a cofactor of human immunodeficiency virus type 1 (HIV-1) Tat protein, and is both necessary and sufficient for full activation of viral transcription. This cyclin and its kinase partner are also involved in triggering transcript elongation through phosphorylation of the carboxy-terminal domain of the largest RNA polymerase II subunit. Overexpression of this gene is implicated in tumor growth. Alternative splicing results in multiple transcript variants. [provided by RefSeq, Apr 2013] (NCBI Entrez Gene Database, 904)
Link: https://ncbi.nlm.nih.gov/gene/904
